Organism: Homo sapiens
Source: Enrichr library LINCS L1000 Chem Pert
Set type: genes differentially expressed after treatment with a drug or compound
Resource: https://clue.io/

Up-regulated or higher (127):
- ASCC3 (activating signal cointegrator 1 complex subunit 3)
- ASPH (aspartate beta-hydroxylase)
- BAX (BCL2 associated X, apoptosis regulator)
- BLCAP (BLCAP apoptosis inducing factor)
- BTG2 (BTG anti-proliferation factor 2)
- CA2 (carbonic anhydrase 2)
- CALML3 (calmodulin like 3)
- CAMK2N1 (calcium/calmodulin dependent protein kinase II inhibitor 1)
- CASK (calcium/calmodulin dependent serine protein kinase)
- CASP1 (caspase 1)
- CCND1 (cyclin D1)
- CCND2 (cyclin D2)
- CDH3 (cadherin 3)
- CDKN1A (cyclin dependent kinase inhibitor 1A)
- CLCA2 (chloride channel accessory 2)
- COL4A5 (collagen type IV alpha 5 chain)
- COL7A1 (collagen type VII alpha 1 chain)
- CSTA (cystatin A)
- CTSC (cathepsin C)
- CXCL13 (C-X-C motif chemokine ligand 13)
- CXCL14 (C-X-C motif chemokine ligand 14)
- CYFIP2 (cytoplasmic FMR1 interacting protein 2)
- DDB2 (damage specific DNA binding protein 2)
- DDR1 (discoidin domain receptor tyrosine kinase 1)
- DENND2D (DENN domain containing 2D)
- DERA (deoxyribose-phosphate aldolase)
- DGKA (diacylglycerol kinase alpha)
- DHRS7 (dehydrogenase/reductase 7)
- DLK1 (delta like non-canonical Notch ligand 1)
- DSG3 (desmoglein 3)
- DSP (desmoplakin)
- DST (dystonin)
- DUSP14 (dual specificity phosphatase 14)
- EGFR (epidermal growth factor receptor)
- FAS (Fas cell surface death receptor)
- FCGBP (Fc gamma binding protein)
- FDXR (ferredoxin reductase)
- GADD45A (growth arrest and DNA damage inducible alpha)
- GALC (galactosylceramidase)
- GALE (UDP-galactose-4-epimerase)
- GDF15 (growth differentiation factor 15)
- GOLGA8A (golgin A8 family member A)
- GOLGA8B (golgin A8 family member B)
- GPC1 (glypican 1)
- GSAP (gamma-secretase activating protein)
- GSDME (gasdermin E)
- GSN (gelsolin)
- HLA-A (major histocompatibility complex, class I, A)
- HLA-B (major histocompatibility complex, class I, B)
- HLA-C (major histocompatibility complex, class I, C)
- HLA-DPA1 (major histocompatibility complex, class II, DP alpha 1)
- HLA-DQA1 (major histocompatibility complex, class II, DQ alpha 1)
- HLA-F (major histocompatibility complex, class I, F)
- HLA-G (major histocompatibility complex, class I, G)
- HSPA4L (heat shock protein family A (Hsp70) member 4 like)
- HSPB8 (heat shock protein family B (small) member 8)
- IER5 (immediate early response 5)
- IFI27 (interferon alpha inducible protein 27)
- IFI44L (interferon induced protein 44 like)
- IFI6 (interferon alpha inducible protein 6)
- IKBKE (inhibitor of nuclear factor kappa B kinase subunit epsilon)
- IL13RA2 (interleukin 13 receptor subunit alpha 2)
- IL1A (interleukin 1 alpha)
- IL1B (interleukin 1 beta)
- INPP1 (inositol polyphosphate-1-phosphatase)
- IRF9 (interferon regulatory factor 9)
- KCNJ2 (potassium inwardly rectifying channel subfamily J member 2)
- KLF5 (KLF transcription factor 5)
- KRT1 (keratin 1)
- KRT14 (keratin 14)
- KRT15 (keratin 15)
- KRT16 (keratin 16)
- KRT17 (keratin 17)
- KRT5 (keratin 5)
- KRT6A (keratin 6A)
- KRT6B (keratin 6B)
- LCP1 (lymphocyte cytosolic protein 1)
- LGALS3BP (galectin 3 binding protein)
- LRRN3 (leucine rich repeat neuronal 3)
- LY6D (lymphocyte antigen 6 family member D)
- LYPD3 (LY6/PLAUR domain containing 3)
- MDM2 (MDM2 proto-oncogene)
- MICALL1 (MICAL like 1)
- MKNK1 (MAPK interacting serine/threonine kinase 1)
- MTSS1 (MTSS I-BAR domain containing 1)
- MYO6 (myosin VI)
- NDRG2 (NDRG family member 2)
- NPDC1 (neural proliferation, differentiation and control 1)
- PERP (p53 apoptosis effector related to PMP22)
- PHLDA3 (pleckstrin homology like domain family A member 3)
- PLXNB2 (plexin B2)
- PMAIP1 (phorbol-12-myristate-13-acetate-induced protein 1)
- PPL (periplakin)
- PSTPIP2 (proline-serine-threonine phosphatase interacting protein 2)
- PTN (pleiotrophin)
- PTP4A1 (protein tyrosine phosphatase 4A1)
- RAB38 (RAB38, member RAS oncogene family)
- RAC2 (Rac family small GTPase 2)
- RETREG1 (reticulophagy regulator 1)
- RPS27L (ribosomal protein S27 like)
- RPS6KA1 (ribosomal protein S6 kinase A1)
- S100A11 (S100 calcium binding protein A11)
- S100A2 (S100 calcium binding protein A2)
- SAT1 (spermidine/spermine N1-acetyltransferase 1)
- SCPEP1 (serine carboxypeptidase 1)
- SDC4 (syndecan 4)
- SEL1L3 (SEL1L family member 3)
- SERPINB5 (serpin family B member 5)
- SESN1 (sestrin 1)
- SHC1 (SHC adaptor protein 1)
- SOX9 (SRY-box transcription factor 9)
- SPRR1B (small proline rich protein 1B)
- STAT1 (signal transducer and activator of transcription 1)
- SYNM (synemin)
- TENT5A (terminal nucleotidyltransferase 5A)
- TGFA (transforming growth factor alpha)
- TIGAR (TP53 induced glycolysis regulatory phosphatase)
- TIMP1 (TIMP metallopeptidase inhibitor 1)
- TMEM259 (transmembrane protein 259)
- TNFRSF10B (TNF receptor superfamily member 10b)
- TNFSF10 (TNF superfamily member 10)
- TNFSF4 (TNF superfamily member 4)
- TP63 (tumor protein p63)
- TRIM22 (tripartite motif containing 22)
- XIST (X inactive specific transcript)
- XPC (XPC complex subunit, DNA damage recognition and repair factor)
- ZMAT3 (zinc finger matrin-type 3)

Down-regulated or lower (81):
- TCF4 (transcription factor 4)
- ITGBL1 (integrin subunit beta like 1)
- PSRC1 (proline and serine rich coiled-coil 1)
- HMGB2 (high mobility group box 2)
- ARL6IP1 (ARL6 interacting reticulophagy regulator 1)
- ASPM (assembly factor for spindle microtubules)
- SLC35F2 (solute carrier family 35 member F2)
- SEPHS1 (selenophosphate synthetase 1)
- ALDH1A2 (aldehyde dehydrogenase 1 family member A2)
- CENPN (centromere protein N)
- NDC80 (NDC80 kinetochore complex component)
- KIF18A (kinesin family member 18A)
- CRISP3 (cysteine rich secretory protein 3)
- DLGAP5 (DLG associated protein 5)
- LEPR (leptin receptor)
- TNS1 (tensin 1)
- UBE2S (ubiquitin conjugating enzyme E2 S)
- KIF20A (kinesin family member 20A)
- CRISPLD2 (cysteine rich secretory protein LCCL domain containing 2)
- LOC100505650
- KIF11 (kinesin family member 11)
- ST3GAL5 (ST3 beta-galactoside alpha-2,3-sialyltransferase 5)
- CCNB2 (cyclin B2)
- CCL2 (C-C motif chemokine ligand 2)
- TBL1XR1 (TBL1X/Y related 1)
- GTSE1 (G2 and S-phase expressed 1)
- OIP5 (Opa interacting protein 5)
- PECAM1 (platelet and endothelial cell adhesion molecule 1)
- BUB1 (BUB1 mitotic checkpoint serine/threonine kinase)
- HMGB3 (high mobility group box 3)
- CXCL12 (C-X-C motif chemokine ligand 12)
- CCNA2 (cyclin A2)
- ZNF423 (zinc finger protein 423)
- CCNB1 (cyclin B1)
- DDAH2 (DDAH family member 2, ADMA-independent)
- TPX2 (TPX2 microtubule nucleation factor)
- UBE2C (ubiquitin conjugating enzyme E2 C)
- CCNF (cyclin F)
- BGN (biglycan)
- AURKA (aurora kinase A)
- TNFAIP6 (TNF alpha induced protein 6)
- SLC19A2 (solute carrier family 19 member 2)
- PRC1 (protein regulator of cytokinesis 1)
- PRKD3 (protein kinase D3)
- CDCA3 (cell division cycle associated 3)
- H2AZ2 (H2A.Z variant histone 2)
- LDLR (low density lipoprotein receptor)
- INSIG1 (insulin induced gene 1)
- ZHX2 (zinc fingers and homeoboxes 2)
- TACC3 (transforming acidic coiled-coil containing protein 3)
- CENPA (centromere protein A)
- MGP (matrix Gla protein)
- KIF18B (kinesin family member 18B)
- SATB1 (SATB homeobox 1)
- PLK1 (polo like kinase 1)
- CBR3 (carbonyl reductase 3)
- PBK (PDZ binding kinase)
- TBL1X (transducin beta like 1 X-linked)
- HJURP (Holliday junction recognition protein)
- PIMREG (PICALM interacting mitotic regulator)
- BIRC5 (baculoviral IAP repeat containing 5)
- KIF14 (kinesin family member 14)
- HMMR (hyaluronan mediated motility receptor)
- LDB2 (LIM domain binding 2)
- CENPF (centromere protein F)
- ALCAM (activated leukocyte cell adhesion molecule)
- VCAN (versican)
- KIF23 (kinesin family member 23)
- PSPH (phosphoserine phosphatase)
- IGFBP4 (insulin like growth factor binding protein 4)
- CDKN3 (cyclin dependent kinase inhibitor 3)
- TTK (TTK protein kinase)
- CEMIP (cell migration inducing hyaluronidase 1)
- SPC25 (SPC25 component of NDC80 kinetochore complex)
- NCAPG (non-SMC condensin I complex subunit G)
- HOXA10 (homeobox A10)
- CKS2 (CDC28 protein kinase regulatory subunit 2)
- CDC20 (cell division cycle 20)
- ADGRG6 (adhesion G protein-coupled receptor G6)
- MKI67 (marker of proliferation Ki-67)
- CEP55 (centrosomal protein 55)

Gene list: LJP006 HA1E 24H-mitoxantrone-0.04
